# EPHB2_drugactivation_228_GSE26523

Organism: Homo sapiens
Source: Harmonizome dataset GEO Signatures of Differentially Expressed Genes for Kinase Perturbations
Set type: kinase perturbation
Association: gene-kinase associations by differential expression of gene following perturbation of kinase
Measurement: gene expression by microarray

Increased expression (300):
PILRA, NUDCD3, OPRM1, B3GALT2, HERC2P3, GFER, NIT1, FCRL2, RARS2, SLCO4C1, NPY1R, NALF1, RNFT2, ABCD2, LARGE1, KIF17, GP6, XRCC6, ID2B, CLGN, P2RY1, PCSK5, C1orf35, GON4L, TBC1D30,
SLCO1A2, FUT9, DCAF1, TOR4A, TM4SF20, CLC, LOC284244, UGT2B15, ASTN2, USP19, LOC51145, MVB12B, RAD23A, CEP250, DNM3, ZNF804A, CD200, TMEM106C, FAU, IL5RA, LINC01361, PPEF2, MAGEB2, NRDE2, TCF25,
PNMA2, NHERF2, HGF, OR1E1, SEC14L3, SNTB2, MATN1, MTCL2, FLRT1, TAS2R10, KRTAP1-3, CNNM1, APOBR, GIMAP4, FBXO7, VPS50, PLA1A, ARHGEF10, SPG21, MBL2, CAPN2, LGI1, ZSWIM1, TXK, OTULINL,
JCHAIN, PKDREJ, POLDIP2, PDE8B, RPL27, SALL1, DMPK, NPHP4, ELOCP28, TPD52L2, TLL2, CHRNB3, SND1, SRPX2, RPS20, HEY2, PSMD3, SKIC8, SCN3A, THOC5, PSMD7, EPS15L1, TRAPPC14, CXCL12, P3H3,
ZC4H2, KIF1C, MERTK, RPL41, RGS13, TFPI, VHL, ADCYAP1, ARHGEF26, HAUS2, ERBB4, PRKCA, DGKI, PRR16, RYR2, ADGRB3, TMEM100, LOC155060, ITGA1, SORCS3, HDLBP, ZNF592, COL4A3, ADCY1, CRISP3,
H4C11, A2M, TOX3, ELSPBP1, SUN2, DDB1, NRDC, SNHG20, PKN1, SDK2, IGHMBP2, CH25H, E2F1, OR10H1, PON1, CUL7, QSER1, FRZB, CTTN, DCT, COLGALT2, MPIG6B, ZNF205, ZBTB39, UCN,
ZEB1, NFATC4, MKRN3, PIP4K2A, KLHL1, HTR1B, MUC4, RUNX1T1, NDE1, STX11, GYPA, WDR45, PRUNE2, EI24, APBB1, NOS3, NAALAD2, TAS2R16, SIRT5, RASGRP3, IL10RA, ARHGAP4, SMAD5-AS1, ENPEP, FN3K,
CHL1, FA2H, TNFRSF1B, IQGAP2, EDNRB, NFE2, PHOX2A, KCNN2, SLC38A4, ALX1, TRIM48, RPH3A, CDC42, HCRTR2, RABEP2, ALPK3, SCTR, ELOA-AS1, MS4A4A, CALB1, RAB40AL, AKAP13, CFTR, PRR14L, IGFLR1,
ATXN7, RPS9, TPI1, EFNA5, LINC00574, PTPRB, STK38, NR4A2, DVL2, ADAMDEC1, PPP1R3A, TEX264, CNTLN, MEF2C, PSMD4, ZKSCAN3, DGKB, SCN9A, PTGDR2, TMEM121, SIM1, AGTR2, PCDHGA9, ERC1, LMBR1L,
FBP2, REG3A, HTR2A, LRRK1, PIK3C3, LINC00597, ZNF3, IL12B, SLC17A6, FOXK2, PRND, TMEM161A, CHRD, GUSBP3, SETD1A, RBM26, STEEP1, CHCHD2, ELAPOR1, KCNJ2, GIP, CNOT2, KRT85, RAB15, ANKRD34C,
CDKN2A-AS1, CXCL6, PPP1R13B, STYXL1, TRDN, TFEC, TRMT2A, TPM3, LRRC37A3, CUEDC2, NUDT13, SOSTDC1, BMP5, CD84, CRYBA1, PRDX2, RPS28, SYMPK, GVINP1, NR2F1, PTH, ASTN1, S100B, C8B, CNNM2,
DMRT1, SHANK2, SLC15A3, RPAP2, EPHB4, ROS1, CYTIP, HTN1, LMAN2L, SERGEF, MISP, POU2F2, ERVH-6, PITPNC1, DDX27, HAMP, ASH1L, PCDHB6, FBXW12, FRMD4B, PCDHA2, TESPA1, MEAK7, FOXE1, GRIA1

Decreased expression (300):
PDCD6IP, CNOT4, VDAC1, MMP20, SPATA6, UBC, MAN1A2, FLAD1, RPS15, GNAQ, SMARCB1, RPL13A, PCYT1A, SRPK1, FBXW11, SPIN1, MAP1LC3B, HSPA4, CORIN, PDK4, SEPTIN2, NSUN7, ATP5MF, SLC2A9, PSMD8,
CD44, RUNDC3B, DESI2, RPS2, CSNK1G1, SH3GLB1, IQCK, SUMO3, FOXJ3, RRP1B, RFX1, IDH3B, API5, RNGTT, ACTR1A, NUS1P3, SLCO1B3, LOC202181, OAS2, ZC3H11A, GAPDH, LDHC, GSPT1, LOC441204, DLG1,
ANKFY1, IFNA1, SLC2A2, VASH1, PPIA, OAZ2, TCTN3, DBF4B, RAB9BP1, CD46, RPLP0, ABRAXAS2, YBX1, EEF1A1, VPS26C, MYO1E, GNAZ, ACTB, METTL3, LPL, ROCK2, AGPAT3, RAD17, SPARCL1, OAZ1,
KPNA4, GUCY2C, PIP4K2B, POU4F3, GALNT2, VASH2, TLK2, OGN, SUSD5, NACA2, ITGA6, PMS2P1, SYPL1, RPL3, MCOLN3, SIDT1, ZFR, PPP1R7, STRAP, CYC1, OGA, PTPN12, RUSF1, TUBGCP2, MPZL1,
MTNR1A, ZNF480, BZW1, H4C2, PRNP, EXOSC5, LY6G5C, GYS2, NELL1, MBD2, MAP4K5, PRKAB1, POLR3G, CREBZF, TRAPPC2L, SS18, ERI3, EVI2A, RIT2, ELP5, BHMT2, GTF3C3, TFCP2, MTERF4, RAB6B,
NDC1, PMS2P3, TPR, INPP4A, ALDH18A1, ACTBP9, SP2, ARF1, CCL27, EIF4EBP2, POLR2E, PABPC4, CDK13, RPL10, SERHL2, ZZEF1, WBP11, CEP43, GGA2, MIF, KCNMB3, MAP3K13, ATP6V1B2, PRP4K, PTPN21,
MFN2, ZBTB33, PLP2, RPL8, NAGA, PAWR, HFE, PMS2P5, ADNP, RAB3GAP2, HBBP1, RYR3, XIAP, DDX3X, ST6GALNAC4, ERO1B, OR3A2, CYP2A7P1, CYLC2, DIDO1, BMAL1, ADRB1, TSLIG2, FNTA, MLLT10,
RFX7, KDM4D, CD79B, RIPK1, CBY1, GTF2F1, PPIE, PAXBP1, PEF1, DCTN5, DHCR7, LHCGR, PDPR, ADGB, FAAP24, INHBE, TNIP3, PI15, SLC2A8, CCDC47, ALDH1A1, CMKLR1, UQCR10, BANF1, SLC12A1,
FLOT2, ZPR1P1, MXD1, DSPP, MALT1, MYOM2, DAXX, CSNK2A1, FER, GLA, TEX14, CYTH1, TPTE, SLC25A6, ARPC1A, REST, IL7, ACOX2, TAS2R9, RHOC, KCNK13, CAPRIN1, ZFAND5, MFAP2, AVIL,
SPRING1, IFNA2, PTPN11, ASPHD1, GRIA2, TEX28, KIF22, AP2M1, WNT2B, DGKG, LOX, SERBP1, ATXN7L3B, SLC20A2, FLOT1, AP4E1, CRK, ACTG1, LINC01558, CREB1, RRM1, ZNF334, FKBP15, PGK1, DPY19L2P2,
MFN1, TDRKH, RIMBP2, PDPN, GLYR1, SI, ZNF391, STX6, USP34, PPP2CA, SNW1, ARHGEF7, RTL8A, PDLIM5, FGD1, VCPIP1, ZNF117, MED17, GTF2H4, CAMK4, NDUFB4, COMMD3, GABPA, DYNLRB1, PPP1CA,
XPO7, NF1, ATP6V1C1, MED20, PGBD5, SP4, DDA1, MFAP3, ITFG2, ZNF286A, GARNL3, RPS3, STX3, TBCC, PGRMC1, COPS7A, ARGLU1, COPA, POU4F1, PUM1, CBFB, FGL2, IQCH, BTBD18, TCIM

Study: GSE26523
Link: http://www.ncbi.nlm.nih.gov/geo/query/acc.cgi?acc=GSE26523
